Gene list: CPC006 SNGM 6H-piplartine-10.0
Species: Homo sapiens
Database: Enrichr library LINCS L1000 Chem Pert
Set type: genes differentially expressed after treatment with a drug or compound
Resource: https://clue.io/

Up-regulated or higher (85):
- ABR (ABR activator of RhoGEF and GTPase)
- AMHR2 (anti-Mullerian hormone receptor type 2)
- ANXA2P2 (annexin A2 pseudogene 2)
- ARHGAP33 (Rho GTPase activating protein 33)
- ASRGL1 (asparaginase and isoaspartyl peptidase 1)
- ATP6V0A1 (ATPase H+ transporting V0 subunit a1)
- BCLAF1 (BCL2 associated transcription factor 1)
- BSPRY (B-box and SPRY domain containing)
- BTD (biotinidase)
- C1orf116 (chromosome 1 open reading frame 116)
- C2CD2L (C2CD2 like)
- CCND2 (cyclin D2)
- CD44 (CD44 molecule (IN blood group))
- CDC45 (cell division cycle 45)
- CEP104 (centrosomal protein 104)
- CIAO3 (cytosolic iron-sulfur assembly component 3)
- CLPTM1 (CLPTM1 regulator of GABA type A receptor forward trafficking)
- CRIM1 (cysteine rich transmembrane BMP regulator 1)
- CSNK1E (casein kinase 1 epsilon)
- CST8 (cystatin 8)
- DICER1 (dicer 1, ribonuclease III)
- DR1 (down-regulator of transcription 1)
- DVL1 (dishevelled segment polarity protein 1)
- EDA (ectodysplasin A)
- EI24 (EI24 autophagy associated transmembrane protein)
- ELAC2 (elaC ribonuclease Z 2)
- EML3 (EMAP like 3)
- GABBR2 (gamma-aminobutyric acid type B receptor subunit 2)
- GFI1B (growth factor independent 1B transcriptional repressor)
- HEMK1 (HemK methyltransferase 1, mitochondrial release factors N(5)-glutamine)
- HERC6 (HECT and RLD domain containing E3 ubiquitin protein ligase family member 6)
- HNF4G (hepatocyte nuclear factor 4 gamma)
- HSP90B1 (heat shock protein 90 beta family member 1)
- HSPH1 (heat shock protein family H (Hsp110) member 1)
- IL27RA (interleukin 27 receptor subunit alpha)
- IPPK (inositol-pentakisphosphate 2-kinase)
- ITIH3 (inter-alpha-trypsin inhibitor heavy chain 3)
- KAT7 (lysine acetyltransferase 7)
- KCNF1 (potassium voltage-gated channel modifier subfamily F member 1)
- KDM4C (lysine demethylase 4C)
- KHDRBS3 (KH RNA binding domain containing, signal transduction associated 3)
- KLHL27 (kelch like family member 27)
- KRT10 (keratin 10)
- LILRB3 (leukocyte immunoglobulin like receptor B3)
- LMX1B (LIM homeobox transcription factor 1 beta)
- LOC100507009
- LONP2 (lon peptidase 2, peroxisomal)
- MAP2K2 (mitogen-activated protein kinase kinase 2)
- MBNL1 (muscleblind like splicing regulator 1)
- MEIS3P1 (Meis homeobox 3 pseudogene 1)
- MPP3 (MAGUK p55 scaffold protein 3)
- MT1G (metallothionein 1G)
- MTMR7 (myotubularin related protein 7)
- NBR1 (NBR1 autophagy cargo receptor)
- NCR3 (natural cytotoxicity triggering receptor 3)
- NPBWR2 (neuropeptides B and W receptor 2)
- NR0B1 (nuclear receptor subfamily 0 group B member 1)
- NR0B2 (nuclear receptor subfamily 0 group B member 2)
- NREP (neuronal regeneration related protein)
- NRG1 (neuregulin 1)
- NUCB1 (nucleobindin 1)
- NUDT21 (nudix hydrolase 21)
- ODR4 (odr-4 GPCR localization factor homolog)
- P4HA2 (prolyl 4-hydroxylase subunit alpha 2)
- PAGR1 (PAXIP1 associated glutamate rich protein 1)
- PHGDH (phosphoglycerate dehydrogenase)
- PLA2G2E (phospholipase A2 group IIE)
- PPAN (peter pan homolog)
- PROM1 (prominin 1)
- PRPSAP2 (phosphoribosyl pyrophosphate synthetase associated protein 2)
- PTK2B (protein tyrosine kinase 2 beta)
- PTMA (prothymosin alpha)
- PTPN21 (protein tyrosine phosphatase non-receptor type 21)
- PXDC1 (PX domain containing 1)
- SLC27A3 (solute carrier family 27 member 3)
- SLC35A1 (solute carrier family 35 member A1)
- SUV39H1 (SUV39H1 histone lysine methyltransferase)
- TADA3 (transcriptional adaptor 3)
- TBX10 (T-box transcription factor 10)
- TIMP2 (TIMP metallopeptidase inhibitor 2)
- UTP14A (UTP14A small subunit processome component)
- UTP25 (UTP25 small subunit processome component)
- VIPAS39 (VPS33B interacting protein, apical-basolateral polarity regulator, spe-39 homolog)
- WASHC4 (WASH complex subunit 4)
- ZNF586 (zinc finger protein 586)

Down-regulated or lower (116):
NGRN, ELK4, ADAM11, HSD17B12, DCPS, ZNF821, HNRNPH2, AGK, CEP97, NOP14-AS1, ABCD3, ERG28, APOOL, ADRB3, HLA-DMA, ALMS1, CRYZ, USP14, ADAM23, DTNB, CELF2, CYP4F11, DCAF11, CA4, HSD17B11,
CAPN9, IQGAP1, PDE4DIP, COG2, PPP1CA, FAIM, CORT, SLC22A1, CREB1, DCAF8, HBB, CCDC40, CEBPE, FBXW10B, CHCHD7, CCHCR1, DCP1A, CTNNA1, ATP2C1, IER3, TBC1D9, CHD3, KCNQ3, DENR, HCN2,
ARHGAP33, SMYD3, SPAG7, CEP83, KRT31, GPD2, CD3E, HLF, NALF2, ARID5B, HBS1L, ERGIC3, CLDN7, CEACAM1, ENDOU, HLA-DQB1, EYA2, CARMIL1, NTRK2, ARHGAP35, HOXB8, COPB2, TP53BP1, HEBP1, AP3S2,
DPY19L1, KXD1, NOC2L, FFAR2, TXNL4B, STAT3, CALU, CYTH1, OR10J1, ADAMTS7, ITGA8, GRM5, RFX5, ACSF2, SMNDC1, KCNJ16, ZNF862, ASCL1, XBP1, DSP, RPAP1, PEX1, CAPG, ZNF132, CRY2,
OXA1L, HDAC6, GABRR2, ADD3, APOBEC3G, B3GALT1, CDT1, CCDC33, SH3BP5, DHRS2, BNC2, BCR, PLXNA1, EPHX2, CBX8, CAST
